Organism: Homo sapiens
Source: Harmonizome dataset CMAP Signatures of Differentially Expressed Genes for Small Molecules
Set type: small molecule perturbation
Association: gene-small molecule associations by differential expression of gene following small molecule perturbation
Measurement: gene expression by microarray

Increased expression (99):
AAMDC ABCA3 ABCC3 ALDH3B1 ANXA10 ATP13A2 B3GALT4 BBC3 BCL2L11 C11orf71 C1RL C5 CALHM2 CAPN10 CCNG2 CD3D CDKN1C CUL7 DGCR11 DHRS3 DHX34 DIDO1 DLX2 DNAJC28 DNMT3A
EGR1 ELF2 EZH1 GABARAPL1 H2AX HBP1 HEMK1 IGF1R IL15 ING4 ITGB4 KCNJ15 KLF6 KLHL24 KMT5A KRIT1 LINC00339 MT1F MT1X MUC5B N4BP2L1 NAA80 NLE1 NNMT NR2E3
NR4A2 OGFR OPCML PBXIP1 PDGFB PDGFRA PGAP1 PHF3 PIM1 PLD1 PLD3 PLSCR4 POU2F3 PTHLH PTN RERE RETREG1 RNF216 ROR1 RPL23AP32 SLC24A1 SOX10 SPSB3 SSX3 STON1
TBC1D17 TDRKH TFPI THNSL1 THRB TJAP1 TMEM209 TNFSF15 TP53I11 TRABD TRIM25 TRIM45 ULK1 VCAN WDR25 WDR45 WFDC2 WIPI2 ZBTB10 ZNF197 ZNF287 ZNF7 ZNF767P ZNF862

Decreased expression (99):
- ABHD8 (abhydrolase domain containing 8)
- ADAMTS3 (ADAM metallopeptidase with thrombospondin type 1 motif 3)
- ALG12 (ALG12 alpha-1,6-mannosyltransferase)
- APOLD1 (apolipoprotein L domain containing 1)
- ARMC6 (armadillo repeat containing 6)
- ATAD3A (ATPase family AAA domain containing 3A)
- BAP1 (BRCA1 associated deubiquitinase 1)
- BCHE (butyrylcholinesterase)
- BTBD2 (BTB domain containing 2)
- BYSL (bystin like)
- CCDC86 (coiled-coil domain containing 86)
- CDR2L (cerebellar degeneration related protein 2 like)
- CHAC1 (ChaC glutathione specific gamma-glutamylcyclotransferase 1)
- CHEK2 (checkpoint kinase 2)
- CLUH (CLUH binding protein of NUMT mRNA)
- CMKLR2 (chemerin chemokine-like receptor 2)
- CNNM4 (cyclin and CBS domain divalent metal cation transport mediator 4)
- COA7 (cytochrome c oxidase assembly factor 7)
- CORO1A (coronin 1A)
- CTPS1 (CTP synthase 1)
- CYP27B1 (cytochrome P450 family 27 subfamily B member 1)
- DCAF13 (DDB1 and CUL4 associated factor 13)
- DDIT4 (DNA damage inducible transcript 4)
- DDX21 (DExD-box helicase 21)
- DEPTOR (DEP domain containing MTOR interacting protein)
- DMTN (dematin actin binding protein)
- EAF2 (ELL associated factor 2)
- EEIG1 (estrogen-induced osteoclastogenesis regulator 1)
- EFNA3 (ephrin A3)
- FABP4 (fatty acid binding protein 4)
- FAM169A (family with sequence similarity 169 member A)
- FAM184A (family with sequence similarity 184 member A)
- FKBPL (FKBP prolyl isomerase like)
- GFPT2 (glutamine--fructose-6-phosphate transaminase 2)
- GMEB1 (glucocorticoid modulatory element binding protein 1)
- GUCY1A1 (guanylate cyclase 1 soluble subunit alpha 1)
- HERC2P3 (HERC2 pseudogene 3)
- HOXA1 (homeobox A1)
- HSPA4L (heat shock protein family A (Hsp70) member 4 like)
- IL17RA (interleukin 17 receptor A)
- ISL1 (ISL LIM homeobox 1)
- JHY (junctional cadherin complex regulator)
- KRT4 (keratin 4)
- LMCD1 (LIM and cysteine rich domains 1)
- LRFN4 (leucine rich repeat and fibronectin type III domain containing 4)
- MANEA (mannosidase endo-alpha)
- MAST3 (microtubule associated serine/threonine kinase 3)
- MATCAP2 (microtubule associated tyrosine carboxypeptidase 2)
- MCC (MCC regulator of Wnt signaling pathway)
- METTL1 (methyltransferase 1, tRNA methylguanosine)
- MOCS3 (molybdenum cofactor synthesis 3)
- NDP (norrin cystine knot growth factor NDP)
- NOC3L (NOC3 like DNA replication regulator)
- NOCT (nocturnin)
- NOP2 (NOP2 nucleolar protein)
- NR3C2 (nuclear receptor subfamily 3 group C member 2)
- OXTR (oxytocin receptor)
- PARM1 (prostate androgen-regulated mucin-like protein 1)
- PARP12 (poly(ADP-ribose) polymerase family member 12)
- PC (pyruvate carboxylase)
- PDSS1 (decaprenyl diphosphate synthase subunit 1)
- PEX11A (peroxisomal biogenesis factor 11 alpha)
- PLEKHF1 (pleckstrin homology and FYVE domain containing 1)
- PMM2 (phosphomannomutase 2)
- PPT2 (palmitoyl-protein thioesterase 2)
- PTX3 (pentraxin 3)
- PUS7L (pseudouridine synthase 7 like)
- R3HCC1L (R3H domain and coiled-coil containing 1 like)
- RAB23 (RAB23, member RAS oncogene family)
- RABEPK (Rab9 effector protein with kelch motifs)
- RANBP17 (RAN binding protein 17)
- RARS1 (arginyl-tRNA synthetase 1)
- RNF122 (ring finger protein 122)
- SECTM1 (secreted and transmembrane 1)
- SETBP1 (SET binding protein 1)
- SLC1A3 (solute carrier family 1 member 3)
- SLC25A32 (solute carrier family 25 member 32)
- SLC29A2 (solute carrier family 29 member 2)
- SLC38A12 (solute carrier family 38 member 12)
- SMPDL3B (sphingomyelin phosphodiesterase acid like 3B)
- SMYD5 (SMYD family member 5)
- SYNPO (synaptopodin)
- TEDC2 (tubulin epsilon and delta complex 2)
- TMEM40 (transmembrane protein 40)
- TRAIP (TRAF interacting protein)
- TRIM9 (tripartite motif containing 9)
- TSPAN15 (tetraspanin 15)
- TSSC4 (tumor suppressing subtransferable candidate 4)
- TTLL12 (tubulin tyrosine ligase like 12)
- TUBA3C (tubulin alpha 3c)
- TWNK (twinkle mtDNA helicase)
- TYW2 (tRNA wybutosine-synthesizing protein 2)
- WDR3 (WD repeat domain 3)
- WDR43 (WD repeat domain 43)
- ZNF143 (zinc finger protein 143)
- ZNF254 (zinc finger protein 254)
- ZNF286A (zinc finger protein 286A)
- ZNF324 (zinc finger protein 324)
- ZNF408 (zinc finger protein 408)

Set: sirolimus-1242
